Gene list: GNPAT
Species: Homo sapiens
Database: Harmonizome dataset CM4AI KOLF21J CRISPRi Gene Perturbation Atlas
Description: glyceronephosphate O-acyltransferase. This gene encodes an enzyme located in the peroxisomal membrane which is essential to the synthesis of ether phospholipids. Mutations in this gene are associated with rhizomelic chondrodysplasia punctata. [provided by RefSeq, Jul 2008] (NCBI Entrez Gene Database, 8443)
Set type: gene perturbation
Association: gene-gene perturbation associations by differential expression of gene A following perturbation of gene B
Measurement: gene expression by RNA-seq

Increased expression (45):
SPACA6, WDR5B, SENP8, ZBTB47, EBAG9, ZNF16, APC2, NPHP1, AASS, TMEM233, DTX1, TUBB2B, DVL1, PACSIN1, TAF1A, ITPRID2, DNAAF4, NOTCH2NLA, TMEM74, AGRN, SPTBN2, FIRRM, ATXN1L, OSCAR, MAPK12,
SLC24A4, LRP3, TCN2, COBLL1, GATM, GALC, ABHD5, NBEAL1, CDKN1C, HVCN1, CD63, CCND1, ANKH, CDR2L, SACK1H, ZDHHC23, CHUK, LTBP3, ENTPD6, ZNF226

Decreased expression (40):
USE1, RAVER1, HIRIP3, PRPS2, ATG4B, EIF4G1, SCGB2B2, FOXA3, NXPH2, PRMT7, SPOPL, SLC6A8, ZZEF1, FANCF, GRID2, PRRC1, PYM1, EXOC7, SPATC1L, GTPBP10, CHN2, SLC12A4, ZNF428, MDGA2, PRR36,
ZNF274, DCTN3, EFCAB14, CLPB, RETREG2, SLC35E1, LANCL1, MRGBP, DNAJB9, ZNF821, TIMM10B, HSPB1, FKBP4, SPRY4, PDIA6
